# CHMP4B

Organism: Homo sapiens
Source: Harmonizome dataset CM4AI KOLF21J CRISPRi Gene Perturbation Atlas
Set type: gene perturbation
Association: gene-gene perturbation associations by differential expression of gene A following perturbation of gene B
Measurement: gene expression by RNA-seq

charged multivesicular body protein 4B. This gene encodes a member of the chromatin-modifying protein/charged multivesicular body protein (CHMP) protein family. The protein is part of the endosomal sorting complex required for transport (ESCRT) complex III (ESCRT-III), which functions in the sorting of endocytosed cell-surface receptors into multivesicular endosomes. The ESCRT machinery also functions in the final abscisson stage of cytokinesis and in the budding of enveloped viruses such as HIV-1. The three proteins of the CHMP4 subfamily interact with programmed cell death 6 interacting protein (PDCD6IP, also known as ALIX), which also functions in the ESCRT pathway. The CHMP4 proteins assemble into membrane-attached 5-nm filaments that form circular scaffolds and promote or stabilize outward budding. These polymers are proposed to help generate the luminal vesicles of multivesicular bodies. Mutations in this gene result in autosomal dominant posterior polar cataracts.[provided by RefSeq, Oct 2009] (NCBI Entrez Gene Database, 128866)

Increased expression (286):
FAM153A, ZNF662, PON1, DGAT2L6, PKP1, HGD, TM4SF1, RIMBP2, TKTL1, DAPP1, TYRP1, BATF, TUBB8, DCAF4L1, FABP1, NXPH3, SLC22A14, KLHL35, GJA3, COX4I2, UPK3A, CD96, CSRP3, DNAJC5G, CDH5,
NPPC, SDR9C7, PRICKLE4, GPR21, SLC23A3, AIRE, CPLX1, ATG4A, SP9, HMX3, MYL7, THEMIS, ABCA4, HIC1, CLCF1, SGCG, RNASE6, PTGS1, OXT, KRT73, TRPV6, BSX, F7, OR13C3, C1orf141,
LRRC10B, TNS4, CRH, KIF2B, GMNC, C1GALT1C1L, TREML1, WFDC13, LBHD1, LOC124906892, ROPN1L, LTB4R2, ACSL5, PROC, ASB4, XKR3, OR52E4, LY6K, FAM228A, F5, MS4A5, LRRN4CL, ERVW-1, SLC7A13, H2BC1,
DRC5, WASL-DT, TNS1-AS1, NOTCH2NLB, SMIM45, SPAAR, LY6L, GLYATL1B, PLPP4, GK3, NSG2, ANGPTL8, HNF1B, ASIC4, TNFRSF17, IRF5, LOC124901449, CCDC13, TFPI, PCDHB12, ARL5C, GGT6, TMEM95, OAS3, IL36G,
IZUMO1, CCR6, HPR, CD79A, TAS1R1, ARHGAP15, OOSP1, MPPED1, PGA3, TACR2, S100B, TBX5, TACSTD2, NPNT, MSX2, AMHR2, LOC390937, FCRLB, LRRC46, GLYATL3, TMEM132E, IL9R, HSPA1L, RSAD2, CHRNA6,
FBXL22, OR56A4, PALMD, ITGBL1, RASL11A, PDCD1, CYSLTR2, MAGEB17, RBM20, KRT17, ERMN, APOH, EPHA5, EGR2, CEBPE, AGXT2, MCCD1, HOGA1, NUPR1, KLF2, PCDHGA3, RNASE11, OAZ3, CYS1, VWA7,
COMP, TESPA1, EFCAB9, CATIP, EHF, GRK1, C18orf63, GRK7, ETNPPL, CLRN1, APOC2, CHST5, MMEL1, ADAM20, PPP1R3G, TTC36, GPR142, GPR149, ABCD2, DUOXA1, KLHL10, MMP13, GPR146, ART4, CLEC2A,
PHOX2A, GOLGA8Q, OR14A2, CHRDL2, TTC24, GAS2L2, KCNA1, CFAP221, FCRLA, MOS, ASAH2, ZNF534, CCDC154, PRR15L, SLC38A3, SVOPL, TBC1D28, B4GALNT2, TRPM8, RTN4RL1, SLX1A, PIK3R6, CSF1R, MTERF2, PROSER2,
DGCR6, JPH2, CMYA5, SYT13, TPM1, GFRA1, TSPAN15, USP36, TPM4, DDX51, FTCD, OR10AG1, IRF7, PRKAR1A, BRD8, MICU3, GPR157, GLI3, RPP25L, CARS1, FLOT2, EFNA4, ACSM1, PTAFR, CSNK1G3,
PGAM2, FSCN3, ADH6, PNMA8C, LAIR1, PSD2, STAT5B, KCTD21, SDCBP2, ANKS4B, SULT1A2, UBXN10, OR52A1, DDX19A, IBTK, ANKRD42-DT, NIBAN3, TMPPE, GNS, SHISA6, AGTPBP1, PIR, UBE2L5, SYT5, TNFRSF18,
ARHGEF40, UBE4A, ZNF322, KCNK17, NOMO1, RMND5A, GJA9, ZNF586, ZNF790, LCN10, PCSK1N, NEDD1, LHFPL1, DNTTIP2, PGCKA1, CNOT7, SCAF11, CTH, NELL2, RRAS2, CLMB, TASOR2, SCART1, MTIF2, AEBP2,
ELAPOR2, ID1, DNAH3, DNAJC11, HLA-DPB1, ATG16L2, PDGFD, MED18, ZNF85, ANKHD1, WDR33

Decreased expression (112):
KISS1R, NDP, GSTT2B, BARX1, CDC20B, OVOL3, RPA4, NKX3-1, LOX, INHBE, ABCD1, PLAGL1, SPON2, VPS37D, TRIM47, IMPG1, CDHR4, ADAM8, FLRT3, MAP10, PCSK1, CD38, CXCL13, TEKT2, EHBP1L1,
TOMM22, ADAM33, SMIM38, C1orf116, CYSRT1, LZTR1, B3GALT5, RRBP1, TRDN, HTR7, MAP6D1, P2RY1, LARS1, LINC02560, RAB3IL1, FAM78B, ARL15, MTF1, NPC2, ALAD, ACSF3, ARHGAP44, MINDY1, PRPF19, APBB3,
NCR1, TRIM72, GOLM1, DCUN1D2, CDC25B, KANSL1, NOL3, RBP2, UBE3B, TMEM269, H3C10, KCNK5, RAD51AP1, CARD14, ALS2CL, FITM2, XPR1, ADD2, TUBD1, SNUPN, FBXO9, TRPC3, SGK1, PDE8A, ASAP1,
MMP11, ASTE1, DCP2, KPNB1, SNX24, UST, TAF1A, ISCA1, FABP6, LIG3, TXLNG, DIP2A, HBP1, TPP1, RPA3, SOX8, CXCL6, BIRC2, ELP6, NDUFB9, RFFL, TULP4, DNMT1, MAPK3, ABO,
CDH3, MAVS, MT1G, CALCOCO1, GTF2A2, TUBA4A, ARID2, HSPA13, GARIN5A, NR1H3, RNF5, PFKFB3
